# BRD-K42918627_GSK-2126458_A549_24_h_1.11_um

Organism: Homo sapiens
Source: Harmonizome dataset LINCS L1000 CMAP Signatures of Differentially Expressed Genes for Small Molecules
Set type: small molecule perturbation
Association: gene-small molecule associations by differential expression of gene following small molecule perturbation
Measurement: gene expression by L1000 assay

Increased expression (131):
- SGK1 (serum/glucocorticoid regulated kinase 1)
- DUSP4 (dual specificity phosphatase 4)
- STN1 (STN1 subunit of CST complex)
- CD9 (CD9 molecule)
- YPEL5 (yippee like 5)
- TFPI2 (tissue factor pathway inhibitor 2)
- BEX3 (brain expressed X-linked 3)
- C1RL (complement C1r subcomponent like)
- MAOA (monoamine oxidase A)
- RPS11 (ribosomal protein S11)
- BEX1 (brain expressed X-linked 1)
- CCNG2 (cyclin G2)
- TXNIP (thioredoxin interacting protein)
- SST (somatostatin)
- H2BC5 (H2B clustered histone 5)
- PDCD4 (programmed cell death 4)
- HBP1 (HMG-box transcription factor 1)
- GABARAPL1 (GABA type A receptor associated protein like 1)
- IDS (iduronate 2-sulfatase)
- PAPSS2 (3'-phosphoadenosine 5'-phosphosulfate synthase 2)
- DOCK9 (dedicator of cytokinesis 9)
- MT1M (metallothionein 1M)
- GRN (granulin precursor)
- PAWR (pro-apoptotic WT1 regulator)
- PIK3IP1 (phosphoinositide-3-kinase interacting protein 1)
- CDC50B (cell division cycle 50 P4-ATPase accessory subunit B)
- BTF3 (basic transcription factor 3)
- EIF4B (eukaryotic translation initiation factor 4B)
- SH3BGRL (SH3 domain binding glutamate rich protein like)
- GALC (galactosylceramidase)
- TIMP1 (TIMP metallopeptidase inhibitor 1)
- WDR45 (WD repeat domain 45)
- CIRBP (cold inducible RNA binding protein)
- SIK1 (salt inducible kinase 1)
- PNRC1 (proline rich nuclear receptor coactivator 1)
- GPR137B (G protein-coupled receptor 137B)
- NCK1 (NCK adaptor protein 1)
- DNAJB2 (DnaJ heat shock protein family (Hsp40) member B2)
- RPL36 (ribosomal protein L36)
- STK10 (serine/threonine kinase 10)
- MXI1 (MAX interactor 1, dimerization protein)
- CCNG1 (cyclin G1)
- H2AC6 (H2A clustered histone 6)
- ANXA4 (annexin A4)
- CITED2 (Cbp/p300 interacting transactivator with ED-rich tail 2)
- DHRS3 (dehydrogenase/reductase 3)
- PGLS (6-phosphogluconolactonase)
- ABCG1 (ATP binding cassette subfamily G member 1)
- NMRK1 (nicotinamide riboside kinase 1)
- KLF6 (KLF transcription factor 6)
- VAT1 (vesicle amine transport 1)
- CTSK (cathepsin K)
- PSAP (prosaposin)
- PRAF2 (PRA1 domain family member 2)
- CALCOCO1 (calcium binding and coiled-coil domain 1)
- BAG1 (BAG cochaperone 1)
- CD55 (CD55 molecule (Cromer blood group))
- CAMLG (calcium modulating ligand)
- MINDY1 (MINDY lysine 48 deubiquitinase 1)
- FAXDC2 (fatty acid hydroxylase domain containing 2)
- EPAS1 (endothelial PAS domain protein 1)
- HEBP1 (heme binding protein 1)
- CREBL2 (cAMP responsive element binding protein like 2)
- STX1A (syntaxin 1A)
- SERPINB1 (serpin family B member 1)
- GSN (gelsolin)
- ABCC3 (ATP binding cassette subfamily C member 3)
- SCAMP1 (secretory carrier membrane protein 1)
- FOSB (FosB proto-oncogene, AP-1 transcription factor subunit)
- BCAS1 (brain enriched myelin associated protein 1)
- PLEKHA5 (pleckstrin homology domain containing A5)
- HSD17B11 (hydroxysteroid 17-beta dehydrogenase 11)
- MAFF (MAF bZIP transcription factor F)
- GAB2 (GRB2 associated binding protein 2)
- CTSW (cathepsin W)
- VDAC1 (voltage dependent anion channel 1)
- ATP9A (ATPase phospholipid transporting 9A)
- DUSP6 (dual specificity phosphatase 6)
- ZNF277 (zinc finger protein 277)
- ETHE1 (ETHE1 persulfide dioxygenase)
- LXN (latexin)
- SPATA20 (spermatogenesis associated 20)
- RPS6KA2 (ribosomal protein S6 kinase A2)
- GATAD1 (GATA zinc finger domain containing 1)
- RGS10 (regulator of G protein signaling 10)
- EFEMP2 (EGF-like fibulin extracellular matrix protein 2)
- RPL38 (ribosomal protein L38)
- GOLGA8H (golgin A8 family member H)
- BTG1 (BTG anti-proliferation factor 1)
- HLA-E (major histocompatibility complex, class I, E)
- OPTN (optineurin)
- ELOVL4 (ELOVL fatty acid elongase 4)
- KLHL24 (kelch like family member 24)
- SNHG32 (small nucleolar RNA host gene 32)
- IGBP1 (immunoglobulin binding protein 1)
- TSC22D3 (TSC22 domain family member 3)
- CACNA1A (calcium voltage-gated channel subunit alpha1 A)
- RARRES1 (retinoic acid receptor responder 1)
- PTGIS (prostaglandin I2 synthase)
- APOD (apolipoprotein D)
- PSD3 (pleckstrin and Sec7 domain containing 3)
- KLF5 (KLF transcription factor 5)
- IRS2 (insulin receptor substrate 2)
- MARCKS (myristoylated alanine rich protein kinase C substrate)
- SIDT2 (SID1 transmembrane family member 2)
- BNIP3L (BCL2 interacting protein 3 like)
- TSPAN31 (tetraspanin 31)
- EAPP (E2F associated phosphoprotein)
- PLBD1 (phospholipase B domain containing 1)
- 1060P11.3
- RGCC (regulator of cell cycle)
- TPP1 (tripeptidyl peptidase 1)
- HTATIP2 (HIV-1 Tat interactive protein 2)
- SLC1A1 (solute carrier family 1 member 1)
- LETMD1 (LETM1 domain containing 1)
- MAF (MAF bZIP transcription factor)
- KRT7 (keratin 7)
- SOX4 (SRY-box transcription factor 4)
- POLR1D (RNA polymerase I and III subunit D)
- LTA4H (leukotriene A4 hydrolase)
- SULF1 (sulfatase 1)
- PYCARD (PYD and CARD domain containing)
- LDOC1 (LDOC1 regulator of NFKB signaling)
- NR4A2 (nuclear receptor subfamily 4 group A member 2)
- LGALS3BP (galectin 3 binding protein)
- RELB (RELB proto-oncogene, NF-kB subunit)
- TIPARP (TCDD inducible poly(ADP-ribose) polymerase)
- KLF9 (KLF transcription factor 9)
- ORAI3 (ORAI calcium release-activated calcium modulator 3)
- FOXO4 (forkhead box O4)
- DNAJC12 (DnaJ heat shock protein family (Hsp40) member C12)

Decreased expression (147):
ANP32E, ASF1B, ASNS, ASPM, ATAD2, AURKA, AURKB, BIRC5, BRCA1, BUB1, CCL2, CCNA2, CCND1, CCND3, CCNF, CDC20, CDC25A, CDC6, CDC7, CDCA3, CDK1, CDK2, CDKN3, CENPA, CENPN,
CENPU, CEP55, CHAF1A, CKS1B, CSE1L, CSRP2, CSTA, CXCL1, CXCL14, DBI, DHFR, DLGAP5, DNAJC9, DSCC1, DTL, ECT2, EXO1, EXOSC8, FANCI, FEN1, FOXM1, GAL, GINS1, GINS2, GINS4,
HAT1, HELLS, HJURP, HMGCS1, HSPA14, HSPA1A, IARS2, IDH2, KIF11, KIF18B, KIF4A, KPNA2, LIG1, LMNB1, LTF, MAD2L1, MCAM, MCM10, MCM2, MCM3, MCM4, MCM5, MCM6, MCM7, MELK,
MKI67, MYBL2, MYCBP, NCAPG, NCAPG2, NCAPH, NEK2, NUP107, NUSAP1, OIP5, ORC6, PARP2, PBK, PCLAF, PEG10, PHGDH, PLK1, PLK4, POLA2, POLD2, POLE2, PRC1, PRIM1, PRKCB, PRPS1,
PTGDS, QPRT, RAD51, RAD51C, RAD54B, RFC2, RFC3, RFC4, RFC5, RMI1, RNASEH2A, RRM1, RRM2, S100A8, SCD, SDF2L1, SHCBP1, SKP2, SLC15A2, SMC2, SMC4, SPAG5, SPC25, SQLE, SUB1,
SUV39H1, TACC3, TIMELESS, TIPIN, TK1, TMPO, TMSB15A, TOP2A, TPX2, TRIB3, TRIP13, TUBB2A, TUBG1, TXNDC9, UBE2C, UBE2S, USP1, VRK1, WT1, YKT6, ZWILCH, ZWINT
